Organism: Homo sapiens
Source: Harmonizome dataset CM4AI KOLF21J CRISPRi Gene Perturbation Atlas
Set type: gene perturbation
Association: gene-gene perturbation associations by differential expression of gene A following perturbation of gene B
Measurement: gene expression by RNA-seq

Increased expression (258):
NKAPL, PROB1, GJB1, UCP3, MUC5B, TNFSF10, NUGGC, ADAD2, SPINT3, PECAM1, UBE2U, ADAMTSL5, GSTM5, SIRPB2, NCF1, PARP3, SLC5A1, OR52H1, SLC26A7, HEATR9, CYP2E1, MUC1, UGT1A8, SLC35G5, SOX14,
CNTNAP4, RGPD3, KCNE2, TMC3, LDHC, CSNK2A3, ACY3, ITIH2, SLC22A6, ALDH8A1, SGCA, SNAI2, GPT, NR2F2, NPTX1, MYO1A, BMP3, TTLL2, DLX4, ZBTB37, LGI1, COPZ2, LRRIQ4, SPINK14, IL2RB,
ADH7, MPL, PRDM12, MEIG1, ZC3H11C, FIMP1, PKD2L1, MLN, TBC1D3L, C20orf202, SLC1A7, PIRT, ASB9, DOK2, RTL1, CSAG3, VN1R2, VN1R1, MYH6, NOTCH2NLB, TMA7B, H4C14, PPP1R2C, PLAAT4, PPP1R2B,
CCN3, H2BC1, GBP2, ZAR1, ST6GALNAC2, CDKL4, LRRC72, CD300E, FPR2, TBX20, SLC22A14, P2RY8, CFHR3, SIX3, SIX2, HLX, AGTR1, MYBPHL, OR2A1, TMEM229A, TRIM63, LRRC70, FMR1NB, CDSN, TLR1,
NHLRC1, IL6, OR2A12, ZIC4, CXCL16, PTP4A1, ANXA10, CSRP3, RBP4, LRRC32, ZNF541, OTC, SERPINB11, GRK1, HHATL, CDHR5, GOLGA6B, SLC6A12, CPA3, GABRR2, C18orf63, OR56A3, VAX2, TFAP2A, NACA2,
MYF6, DNAJB13, LMOD3, IGFBP1, RBMXL3, ERICH4, GRIN1, KCNN4, DSC1, COMP, UBXN10, CD28, DCT, IGSF10, C1orf105, MYADML2, TYR, POU4F3, HPGDS, OR52N2, CA5A, CTSS, PPP1R14D, EGR2, SPATA9,
CHRNA6, ARL14EPL, LY96, B4GALNT1, BCL2A1, DLX3, OTOP1, EIF4E1B, GCM2, IL17B, ANGPTL6, SLX1A, MSMP, A1CF, ACSM5, ATP6V0D2, KCNH3, LAMP5, KCNH1, CYP2W1, CARNS1, GLT6D1, OR13A1, AMPD1, DES,
CD3D, CMTM2, DYTN, ZC3H11B, TGM5, ICAM4, PRSS54, PMP2, PRC1, SETD7, ATG9B, NKD2, PRKG1, MAPK8IP1, GPC3, CYTH2, ZNF8, NPC1, SART3, TPR, CYP26A1, SLC14A2, NUDT16, VAV3, CCNE2,
KLHL22, VMA22, POMGNT1, DENND2C, ZNF703, TIMD4, TSR1, KAT14, AP3M2, JAKMIP2, RNF43, OPTC, NPIPB4, GBF1, PRB2, ATOH8, RAD51D, TTLL7, SLC39A9, SLC10A7, GPR158, ZNF780B, DHX9, ADAM28, RAP1GDS1,
ACADS, HAPLN4, RCAN1, TMC7, PNPLA5, NPB, FYB2, ALDH4A1, PRPH2, PSORS1C1, PTGR1, LRIF1, NOTCH2NLC, FMNL1, MTCL1, SLTM, C8orf33, TMED3, GINS3, PROKR2, KIAA2012, TTLL4, PLK2, SLFNL1, CPEB4,
CCNG2, MAPKAPK2, FYCO1, EFCAB14, DGCR6L, RORA, GCLM, ZBTB7A

Decreased expression (89):
BMP8A, TFPI, AKAP14, PRSS53, ELAPOR1, ZBTB5, LMOD1, RBM28, CD68, PRSS36, PODNL1, GPAT2, GAD2, ASCL5, FRMPD2, ARRDC2, FAM90A1, UPB1, PRRT1B, H4C12, MPIG6B, CES4A, PCDHGA9, MROH5, MS4A13,
CFAP45, PLIN4, ST18, SYTL5, CTAGE4, MR1, SLC17A7, FBXO36, PLCD4, SPATA32, CD52, CAMKV, ZNF567, CDC42EP1, HK2, RAB11FIP2, CCDC14, PSMB5, SHB, CEACAM19, MYOM1, THY1, SUSD1, CDC45, RER1,
JSRP1, C1orf202, FSCN3, DDX27, SAT2, CMYA5, C5orf24, DHCR24, F10, DORIP1, RSL1D1, NDUFAF7, NIPAL3, FDX2, MEAK7, THNSL1, GPAA1, POU5F1B, CD200R1L, NFYA, TEAD4, ACVR1C, MTMR1, ADAMTS7, CD226,
MTERF4, ZNF185, LAMTOR5, PEX39, KIF2A, CCDC136, KDM6B, RILPL1, ABHD11, ZNF737, PCDH9, PGM3, ZNF543, LRRC75A

Gene list: NLRP3
NLR family, pyrin domain containing 3. This gene encodes a pyrin-like protein containing a pyrin domain, a nucleotide-binding site (NBS) domain, and a leucine-rich repeat (LRR) motif. This protein interacts with the apoptosis-associated speck-like protein PYCARD/ASC, which contains a caspase recruitment domain, and is a member of the NALP3 inflammasome complex. This complex functions as an upstream activator of NF-kappaB signaling, and it plays a role in the regulation of inflammation, the immune response, and apoptosis. Mutations in this gene are associated with familial cold autoinflammatory syndrome (FCAS), Muckle-Wells syndrome (MWS), chronic infantile neurological cutaneous and articular (CINCA) syndrome, and neonatal-onset multisystem inflammatory disease (NOMID). Multiple alternatively spliced transcript variants encoding distinct isoforms have been identified for this gene. Alternative 5' UTR structures are suggested by available data; however, insufficient evidence is available to determine if all of the represented 5' UTR splice patterns are biologically valid. [provided by RefSeq, Oct 2008] (NCBI Entrez Gene Database, 114548)
